Chlamydomonas budding arabidopsis humans homologs, PMC4409525 (Table1)
Homo sapiens, Enrichr library Table Mining of CRISPR Studies

Study: PMC4409525
Set type: hits from tables of published CRISPR screens

Genes (16):
ANAPC10, ANAPC11, ANAPC13, APC1, APC2, APC4, CDC16, CDC20, CDC23, CDH1, CKS1BP7, DP1, E2F1, ESP1, PLK1, WEE1
